Gene list: CPC002 HA1E 6H-parthenolide-10.0
Species: Homo sapiens
Database: Enrichr library LINCS L1000 Chem Pert
Set type: genes differentially expressed after treatment with a drug or compound
Resource: https://clue.io/

Up-regulated or higher (66):
HSP90B1, EPS8, ESR1, NRIP3, NR2F6, GALR2, CAPRIN1, P4HTM, SQOR, POLR1HASP, PLEKHH3, MEIS3P1, ZP2, AP1S1, APOE, NBR1, CLEC16A, HSPH1, EPOR, PMP22, DICER1, ITGB3, KIF5C, ZZEF1, E2F3,
ZNRF4, ANK1, TJAP1, MT1G, ZRSR2, MAP2K2, NREP, ZZZ3, PKLR, PNLIPRP2, ZYX, ZNF93, NR0B2, IGHM, ICAM1, SUV39H1, KLHL26, NR3C1, NR0B1, NABP2, CMAS, MELK, NPBWR2, NCR3, ZNF839,
AP1S2, ZSCAN12, ZPBP, ERG, ZNHIT1, MTMR7, APOF, ADCK2, ZNF84, ZNF586, KANSL2, SLC19A4P, PHGDH, BSPRY, PTK2B, ABCA4

Down-regulated or lower (79):
APMAP, CBFA2T2, BCAT1, ACTB, CKB, SKP1, FSD1, CARMIL1, NUS1P3, APOBEC3G, CACNA1I, CALHM2, ARID5B, CAPRIN1, ZNF148, RECK, CAPN6, CD52, CALU, HLA-DRA, ARHGAP25, OXA1L, NPHP4, MAPKAPK2, ENPP1,
HBS1L, HOMER2, ABCE1, CLDN11, AKR1C1, PTPN13, ARHGAP26, AP1M2, PREPL, ARHGAP33, ADAMTS7, CYSLTR2, CLCNKB, CLEC7A, FH, SPAG7, EYA2, STAT5B, LPGAT1, C11orf71, ID4, TMEM230, CD3G, EIF5A, GTF2E2,
CYP2A6, CDC14B, RTN2, COL2A1, HBB, BHLHE40, DOCK9, ANO10, CCDC33, SKIC2, GINS1, ARHGAP32, CYP3A43, ALDH3B1, FAIM, DDX3X, TP53BP1, DEFB1, HLTF, CALY, CA14, CD84, ABCG1, ARL4D, DNAH6,
TSKU, ARID3B, ANAPC5, COL19A1
